# PRB3

Organism: Homo sapiens
Source: Harmonizome dataset CM4AI KOLF21J CRISPRi Gene Perturbation Atlas
Set type: gene perturbation
Association: gene-gene perturbation associations by differential expression of gene A following perturbation of gene B
Measurement: gene expression by RNA-seq

proline-rich protein BstNI subfamily 3. The protein encoded by this gene is a proline-rich salivary protein. It is a major constituent of parotid saliva. This protein is proposed to act as a bacterial receptor. This gene and five other genes that also encode salivary proline-rich proteins (PRPs), as well as a gene encoding a lacrimal gland PRP, form a PRP gene cluster in the chromosomal 12p13 region. [provided by RefSeq, Jul 2008] (NCBI Entrez Gene Database, 5544)

Increased expression (265):
PRRT1, G0S2, PKP1, KLHDC8A, OXGR1, ADAD2, SAMD5, LCN2, PTCRA, PEAR1, LRG1, TMEM235, ARMC12, ROM1, MTMR11, CCR9, HKDC1, DRD3, SFTPD, ERVW-1, ARID5A, OR56A4, PTGS2, FAM229A, GDPGP1,
RASA4, SHOX2, KLHL1, DUSP28, ACTL8, KCNS1, PPBP, DDO, SHC2, TOMM20L, PCDHB7, SACK1A, SIRPB1, AZGP1, RRAD, UGT1A1, EGFLAM, LIPH, FFAR4, SLC22A7, PCDH8, OR2AJ1, ZPBP2, GLRA3, CXorf65,
SHD, C1GALT1C1L, CYP26A1, PTGS1, VCX, GUCY2F, SFTPB, UCP1, PDE7B, PAX3, PAX7, PAX5, ADH1C, SSTR4, GIMAP4, SPINT3, ANKRD34C, C11orf87, ETV2, EPCIP, GGTA1, PNMA8B, TMOD4, YIPF7, ROPN1B,
ADGRG7, SPI1, ABCA9, GATA6, SYT15, SMIM33, MYOCOS, SMIM38, CIMIP7, THSD8, C17orf113, H2BC8, GREP1, SMIM31, ODAPH, GARIN1A, JAML, ANKRD40CL, LTB, DLK1, MOV10L1, SPMAP1, FOSL1, LGALS7B, CFAP99,
TMEM229A, ZNF99, CES1, SLFN11, ELF4, ABCC3, OR8D4, CBLN3, NR1I3, BEST3, ASIC3, LRRC72, STARD6, OVOL1, PRR4, BARHL1, PRRT4, ZAN, RNF113B, AGTR1, EPX, MRLN, CNTF, AMIGO1, DKK4,
TSPAN19, GRK1, NYX, CDH22, HAMP, ARHGAP20, SERPINB5, CASQ1, OPTC, PLGLB1, SERPINB3, TBPL2, PHOSPHO1, EFCAB9, LMOD3, TSPYL6, CTAGE9, ALOXE3, SERPINA5, ISLR, IL11, KCNV1, KISS1, PTPN22, HOPX,
KLK11, APBB1IP, ALDH3B1, CPSF4L, GLOD5, LRRIQ3, KAZALD1, CAMK2A, TPSB2, NIPAL4, TREH, MUC4, SLC7A4, RNASE6, ITGA8, PADI1, MMP12, DSPP, WNT4, CD38, PRG2, DBH, AHSG, TMEM215, NKPD1,
CHST5, SPINT4, FRMPD2, C10orf105, RNASE9, FADS6, GLB1L, SLITRK1, CYP2C19, CLPSL1, STEAP4, TMEM86A, LAMB3, ART1, FGF4, NPB, AQP1, NWD1, INSC, METTL3, CRHR2, DCLK2, ZNF112, RAI14, KREMEN2,
GRIK2, PLCXD1, RUBCN, SPDL1, CBL, LUC7L3, ASB6, OPRK1, TMEM184B, SHROOM1, CIAO3, ACADVL, CRYL1, SCML1, ABCF2, SRC, TUB, ASB14, CYSRT1, CFAP119, NFIX, TAF1, FCSK, TIMM9, KCNK1,
ZNF432, PWP1, PJA1, LBR, SRP72, DPY19L1, PHETA1, SRRD, PARM1, TMEM219, IFT81, HPDL, MEGF11, PRPF38A, HHLA1, TRPC1, PXMP4, SELENOV, CRYBG3, ZNF454, AGK, UNC50, HRAS, FBXW10B, ZER1,
KIAA0586, HCCS, GNG5, ZMAT5, ZNF84, ZNF830, RARRES1, TBC1D10B, SCARF2, BNIP1, DHX40, KLHL5, DPP3, RECQL, ZC3H8

Decreased expression (116):
PADI3 FRRS1L H4C2 CNTN3 CLDN18 ENOX1 PITX3 ZNF547 CXCL14 EPHX4 CCDC158 EBF3 CACNA1F PRB3 CFAP74 CBFA2T3 SERPINE3 RGPD5 VSTM2L ZNF768 RENBP GFRA3 GFRA1 HGF KCNRG
UPK1A DDTL TAPBPL LGSN ACTL6B DAPL1 ZNF658 SMIM36 CFAP45 PCDH20 TACSTD2 HAPLN1 TENT5C HUS1B LEF1 SLC31A2 LONRF1 CCDC136 DTX1 WSCD1 NR5A2 DKK3 PTPRZ1 ZBED3 FAT4
ZNF284 HTRA3 HCN4 COX6B2 RAB27B ZDHHC21 SULT1C2 ANKRD42 SNX2 MCTP2 DVL2 STAB2 VMAC CPVL PLXNA3 MCF2 PGM1 ADGRB3 PSPC1 PEMT F2RL1 HS6ST1 SLC2A4 HPSE LMO2
CYP2J2 HSD17B3 EXOC3L2 GALNT8 RP1L1 SPATA20 AOX1 PGAP6 UBA3 SOS2 AIG1 AHCTF1 MFSD2A POMP MRPL28 DNAAF9 ELAVL2 DCAF11 HTR1D ADARB1 CDKN3 HYLS1 LRRC37A NMNAT3 TNNT2
RPS21 STRADB SRSF10 NUP214 BCL9 MLLT10 GPHN FKBP7 TOX2 PODXL2 NSUN2 PSMD12 TNKS NCAPG2 RAB33B WSB1
